Gene list: CPC014 PHH 24H-s1003-10.0
Species: Homo sapiens
Database: Enrichr library LINCS L1000 Chem Pert
Set type: genes differentially expressed after treatment with a drug or compound
Resource: https://clue.io/

Up-regulated or higher (59):
AAGAB ACAA2 ADCY2 ADH5 ADRB3 BLM C11orf71 CASQ1 CCNF CDC42 CDKN2D COPZ1 CUL9 DCTN5 DPF2 DPT DYNC1LI2 EPS8 ESS2 EXT1 FTH1P5 GNA11 HIC2 HSPG2 IDS
IFNGR1 ITIH3 IVD KCNAB1 KIF5B LHX2 LOC1720 LOX LRP2 LSM14A LSM6 MEF2C NEU2 NPHP4 NPR2 NR0B1 NRXN2 OTOF PGRMC1 PIK3R3 PMAIP1 PMS2P5 PNLIPRP2 PRAMEF11 PRAMEF12
PRCP PSIP1 RASGRP2 SEC61A2 SEC63 SNCA SNTB2 TARBP1 VPS26C

Down-regulated or lower (94):
- C19orf53 (chromosome 19 open reading frame 53)
- DDX19A (DEAD-box helicase 19A)
- APMAP (adipocyte plasma membrane associated protein)
- CIAO3 (cytosolic iron-sulfur assembly component 3)
- ZNF79 (zinc finger protein 79)
- NFIL3 (nuclear factor, interleukin 3 regulated)
- LHX1 (LIM homeobox 1)
- BATF (basic leucine zipper ATF-like transcription factor)
- DHRS2 (dehydrogenase/reductase 2)
- ENPP1 (ectonucleotide pyrophosphatase/phosphodiesterase 1)
- ZMIZ1 (zinc finger MIZ-type containing 1)
- CLSTN1 (calsyntenin 1)
- CNOT8 (CCR4-NOT transcription complex subunit 8)
- DNM1 (dynamin 1)
- DSG2 (desmoglein 2)
- HS2ST1 (heparan sulfate 2-O-sulfotransferase 1)
- CASP2 (caspase 2)
- CCDC91 (coiled-coil domain containing 91)
- DR1 (down-regulator of transcription 1)
- EVL (Enah/Vasp-like)
- KXD1 (KxDL motif containing 1)
- VAT1 (vesicle amine transport 1)
- BMAL1 (basic helix-loop-helix ARNT like 1)
- NRCAM (neuronal cell adhesion molecule)
- ADAM3A (ADAM metallopeptidase domain 3A (pseudogene))
- COASY (Coenzyme A synthase)
- EPHA7 (EPH receptor A7)
- JADE2 (jade family PHD finger 2)
- NAXD (NAD(P)HX dehydratase)
- CCHCR1 (coiled-coil alpha-helical rod protein 1)
- GART (phosphoribosylglycinamide formyltransferase, phosphoribosylglycinamide synthetase, phosphoribosylaminoimidazole synthetase)
- EMX1 (empty spiracles homeobox 1)
- STAT5B (signal transducer and activator of transcription 5B)
- TPD52L2 (TPD52 like 2)
- LOC100287483
- OTUB1 (OTU deubiquitinase, ubiquitin aldehyde binding 1)
- LHCGR (luteinizing hormone/choriogonadotropin receptor)
- ZNF783 (zinc finger protein 783)
- ACTG1 (actin gamma 1)
- HAO1 (hydroxyacid oxidase 1)
- TRIB1 (tribbles pseudokinase 1)
- BCL2L1 (BCL2 like 1)
- PCK2 (phosphoenolpyruvate carboxykinase 2, mitochondrial)
- CDC45 (cell division cycle 45)
- FGFR2 (fibroblast growth factor receptor 2)
- TPI1 (triosephosphate isomerase 1)
- CD81 (CD81 molecule)
- CD24 (CD24 molecule)
- TDP2 (tyrosyl-DNA phosphodiesterase 2)
- RPS6KA1 (ribosomal protein S6 kinase A1)
- APBA2 (amyloid beta precursor protein binding family A member 2)
- ZDHHC6 (zDHHC palmitoyltransferase 6)
- BAZ1B (bromodomain adjacent to zinc finger domain 1B)
- CETN3 (centrin 3)
- CALM3 (calmodulin 3)
- FXR1 (FMR1 autosomal homolog 1)
- ARHGAP11A (Rho GTPase activating protein 11A)
- CD7 (CD7 molecule)
- DUSP3 (dual specificity phosphatase 3)
- CGGBP1 (CGG triplet repeat binding protein 1)
- ZNF787 (zinc finger protein 787)
- CDC27 (cell division cycle 27)
- NOTCH1 (notch receptor 1)
- PTGER4 (prostaglandin E receptor 4)
- AGPAT4 (1-acylglycerol-3-phosphate O-acyltransferase 4)
- CDC14B (cell division cycle 14B)
- HLA-DRA (major histocompatibility complex, class II, DR alpha)
- GJA4 (gap junction protein alpha 4)
- TICAM1 (TIR domain containing adaptor molecule 1)
- FEN1 (flap structure-specific endonuclease 1)
- RFC2 (replication factor C subunit 2)
- LMF2 (lipase maturation factor 2)
- ZNHIT3 (zinc finger HIT-type containing 3)
- CD163 (CD163 molecule)
- BBS7 (Bardet-Biedl syndrome 7)
- MRPS16 (mitochondrial ribosomal protein S16)
- SKIC8 (SKI8 subunit of superkiller complex)
- SMARCA4 (SWI/SNF related BAF chromatin remodeling complex subunit ATPase 4)
- ERAP1 (endoplasmic reticulum aminopeptidase 1)
- NRSN2 (neurensin 2)
- MAB21L1 (mab-21 like 1)
- DEGS1 (delta 4-desaturase, sphingolipid 1)
- RAI14 (retinoic acid induced 14)
- NRTN (neurturin)
- ZNHIT2 (zinc finger HIT-type containing 2)
- FGF14 (fibroblast growth factor 14)
- TNFRSF21 (TNF receptor superfamily member 21)
- ANXA11 (annexin A11)
- ZNHIT6 (zinc finger HIT-type containing 6)
- ALDH1B1 (aldehyde dehydrogenase 1 family member B1)
- CCDC25 (coiled-coil domain containing 25)
- AOX1 (aldehyde oxidase 1)
- TMEM230 (transmembrane protein 230)
- BECN1 (beclin 1)
